Set: BA-92-YC70_0.01uM
Species: Homo sapiens
Database: Harmonizome dataset NIBR DRUG-seq U2OS MoA Box Gene Expression Profiles
Description: Dose=0.01uM, Temozolomide (Novartis, 5394)
Link: https://pubchem.ncbi.nlm.nih.gov/compound/5394
Set type: drug perturbation
Association: gene-drug perturbation associations by differential expression of gene following drug perturbation
Measurement: gene expression by RNA-seq

Increased expression (1):
UBC
